CRCGN010_HEPG2_24H:H22
Homo sapiens, Harmonizome dataset Carcinogenome Chemical Perturbation Carcinogenicity Signatures

etodolac 5.0 um perturbation at 24 h in HEPG2 (Carcinogenome)

Set type: small molecule perturbation
Association: gene-small molecule perturbation associations by differential expression of gene following small molecule perturbation
Measurement: gene expression by L1000 assay

Increased expression (35):
- ABCC5 (ATP binding cassette subfamily C member 5)
- MOK (MOK protein kinase)
- AMDHD2 (amidohydrolase domain containing 2)
- ATP11B (ATPase phospholipid transporting 11B (putative))
- NOTCH1 (notch receptor 1)
- EPHB2 (EPH receptor B2)
- AGL (amylo-alpha-1,6-glucosidase and 4-alpha-glucanotransferase)
- DIPK1A (divergent protein kinase domain 1A)
- PPARG (peroxisome proliferator activated receptor gamma)
- PRR15L (proline rich 15 like)
- CSK (C-terminal Src kinase)
- CEBPD (CCAAT enhancer binding protein delta)
- SQOR (sulfide quinone oxidoreductase)
- PLCB3 (phospholipase C beta 3)
- EPN2 (epsin 2)
- CIAO3 (cytosolic iron-sulfur assembly component 3)
- CXCL2 (C-X-C motif chemokine ligand 2)
- PSMB8 (proteasome 20S subunit beta 8)
- LCN2 (lipocalin 2)
- CHMP6 (charged multivesicular body protein 6)
- ADGRG1 (adhesion G protein-coupled receptor G1)
- ADO (2-aminoethanethiol dioxygenase)
- TIAM1 (TIAM Rac1 associated GEF 1)
- DPEP1 (dipeptidase 1)
- NFATC4 (nuclear factor of activated T cells 4)
- E2F2 (E2F transcription factor 2)
- USP7 (ubiquitin specific peptidase 7)
- KCNK1 (potassium two pore domain channel subfamily K member 1)
- GPER1 (G protein-coupled estrogen receptor 1)
- RNF43 (ring finger protein 43)
- PTCH2 (patched 2)
- SNAP25 (synaptosome associated protein 25)
- INPP4B (inositol polyphosphate-4-phosphatase type II B)
- TMSB4Y (thymosin beta 4 Y-linked)
- FARP2 (FERM, ARH/RhoGEF and pleckstrin domain protein 2)

Decreased expression (25):
- CCNB2 (cyclin B2)
- FGFR4 (fibroblast growth factor receptor 4)
- GNAS (GNAS complex locus)
- NRIP1 (nuclear receptor interacting protein 1)
- ITGAE (integrin subunit alpha E)
- PPP2R3C (protein phosphatase 2 regulatory subunit B''gamma)
- CNDP2 (carnosine dipeptidase 2)
- SLC7A5 (solute carrier family 7 member 5)
- TUBB6 (tubulin beta 6 class V)
- TLR4 (toll like receptor 4)
- CDC20 (cell division cycle 20)
- ISOC1 (isochorismatase domain containing 1)
- IARS2 (isoleucyl-tRNA synthetase 2, mitochondrial)
- LDHD (lactate dehydrogenase D)
- OXA1L (OXA1L mitochondrial inner membrane insertase)
- SLC35F2 (solute carrier family 35 member F2)
- TM9SF3 (transmembrane 9 superfamily member 3)
- HSPB1 (heat shock protein family B (small) member 1)
- MAP4K4 (mitogen-activated protein kinase kinase kinase kinase 4)
- ERBB2 (erb-b2 receptor tyrosine kinase 2)
- CARMIL1 (capping protein regulator and myosin 1 linker 1)
- CDKN1B (cyclin dependent kinase inhibitor 1B)
- SESN1 (sestrin 1)
- COG2 (component of oligomeric golgi complex 2)
- MAPK13 (mitogen-activated protein kinase 13)
